# PINK1 KO MOUSE GSE60413 SAMPLE 2273

Organism: Mus musculus
Source: KEA3, kinase perturbations GEO library
Content: genes that change after a single kinase is perturbed (GEO study)

Genes (299):
Rfc4, 5730409L17Rik, 5730409N24Rik, Clic6, Capsl, Ch25h, Tbc1d15, LOC100505066, 2900016J10Rik, Lbp, Cebpd, Gabpa, D15Wsu126e, 2810019C22Rik, Tmem126b, Sycp1, Sult1a1, Ramp3, Mnd1, Brwd3, Cggbp1, Gm2223, 9330154F10Rik, Exosc6, Ccng2,
2900097C17RIK, 3110001I22RIK, D9Ertd292e, Ppp4r4, F5, Hmcn1, Slc25a41, Kbtbd8, BB163080, Neurl1b, Erc1, Otub2, Ccnb2, F3, 2900022M07Rik, Srl, Kcnj13, Tyw3, Lcn2, Zfp146, Gm13238, Klf2, Arid5b, Dnm1l, Sostdc1,
5830490A04Rik, Trim13, Nlrc3, Pdk4, Morn5, Alas2, Insl6, Lncpint, Eno1, Slc4a5, Tmprss11a, Steap1, Wdr3, Hspa1a, Nus1, Cdkn1a, Xk, Bcl6, Ccl9, Cabp7, Slc18a2, Nr4a2, Anxa4, Chdh, Krt18,
Slc16a7, Ctdsp2, Cep83os, Per2, Anxa9, Mlf1, Htr2c, Sgk1, Ccne2, Tcfl5, Kbtbd3, 4930529C04Rik, Ctla2a, Gm20204, Lnx2, Ptpn4, 5830400J07Rik, Gm10401, Tchh, Inka2, Aqp1, Calml4, LOC100505062, Ccnb1ip1, 2010109K09Rik,
Alg13, Atp4a, Coq10b, Actn2, Zfp874b, G6pdx, GM20249, Fnip1, Rab30, Slc24a1, Pprc1, Tmt1a3, Nkrf, Avil, Alpk1, Ubxn7, Zfp748, D15Ertd529e, Vwf, Catspere2, S100a9, Gcc2, Gm19439, C81615, Dlg4,
2610005L07Rik, Zswim6, E330020D12Rik, Tox3, Rnf125, Aldh1a7, Mxi1, Zbtb41, Zfp449, Eci3, Slc3a1, Lrrtm4, P4ha1, Suv39h2, Apold1, Ccdc77, Fam117a, Cxcl13, Zscan29, Rasl11a, Kcne2, 6330407A03Rik, Hsd17b12, BC068281, Npas4,
C330006P03Rik, Bdnf, 2810043O03Rik, Hspa1b, Pgap2, Cfap69, Prickle3, B930025B16Rik, Tmem252, 9130009I01Rik, Hk2, Ninj2, Hbs1l, Sema4f, Ca14, Fosl2, Rhebl1, Lig4, Cenpq, BB182297, Inmt, Gm10699, Pld6, Eomes,
9130002K18Rik, Acer2, Zfp758, Fgf14, C80998, Sptssa, Lrrtm2, 4733401A01Rik, Gm7536, Sap30, D5Ertd798e, Bag2, Mageb16, Slc38a5, Nfu1, Vps35, Myh7, Gmfb, Pcolce2, Msantd1, Hycc1, H4c2, A230071A22Rik, 6430709C05Rik, H2ac23,
Galnt12, Ccdc117, 6030422H21Rik, 9530085L11Rik, Ppef2, Serpinb1b, Gjb6, C030041B07Rik, A730034C02, Kbtbd4, Bambi, Mitd1, H2ac18, GM19586, Shcbp1, Mybpc1, Klhl28, Slc31a1, 9130022E09, Ifrd1, Rab40c, Rad51c, Prr32, Kctd4, Rbm3,
Dcun1d4, Abhd15, Arl5a, Tent5c, Lrig2, Crnkl1, Nr4a3, Cox7a1, Gtf2e2, 9130230N09Rik, Cldn2, Rsbn1, Fos, 2010204K13Rik, Srsf10, Folr1, Atp11c, Tubb2a-ps2, Arl15, Ddit4, Prox1, Dnajb1, 3010001F23Rik, Sycp3, Atp10d,
D130062J21Rik, 2210408I21Rik, Rcan1, Vat1l, 5830443J22Rik, Azin1, Xiap, Fap, Hes3, Dusp4, Lrg1, Gm6756, Csrp1, Dusp1, Gabra3, Zmym1, Ifih1, Pierce1, Gins4, Phgdh, Gab3, Cxxc1, Hmgn5, Pink1, LOC100504348,
Bclaf3, Folh1, Creb5, 6820431F20Rik, Spry4, Txnip, Pmaip1, Tes3-ps, Gm4415, C030046G05, 6330436F06RIK, Tent5a, Pgap1, D430018E03Rik, Slc15a5, 130004C03, Depp1, Chic1, Ankrd45, Mtnap1, Fastkd5, Frmd6, Chordc1, Cep290, Pigh
